Organism: Homo sapiens
Source: Enrichr library Gene Perturbations from GEO
Set type: genes differentially expressed after knockdown, knockout, mutation or overexpression of the named gene
Resource: http://www.ncbi.nlm.nih.gov/geo/

Up-regulated or higher (311):
PLAUR, RPS2, SH2B3, F2R, CLDN1, IL11, RAB31, ZNF428, HIGD1A, TAGLN2, UBE2Q1, ALDH9A1, RPL41, ZFAND5, LSM1, CYB5R3, ACTR2, CPA4, VGLL4, FBXO32, RGS4, USB1, SLC20A1, YRDC, MYL12B,
PBX3, CARHSP1, COL4A1, PEX11B, LY96, COX5A, SPP1, DPYSL3, TMED3, H3-3B, TMEM245, MTAP, NPC2, MDH2, LAMP1, RAB2B, SARAF, UROS, SPOCK1, ATP6V1A, OAT, NDUFS3, HS3ST3A1, NCSTN, UQCRHL,
COQ10B, MFGE8, MRFAP1, TMSB10, COXFA4, ITGB5, OSTC, CRADD, CLDN12, CAPZA2, COLGALT1, RNASEK, LEPROT, STC1, GTF2F2, PSMB1, PGRMC2, TGFBI, H3P6, AK3, DHRS7, TXNDC12, BRI3, ATP5F1EP2, RALA,
POLR2A, RAI14, FKBP1A, CCND1, PTPN11, PIK3R2, PRCP, CFL1, ANXA1, PRDX5, PLAU, ARF4, COMMD3, COL5A2, CCNI, RND3, PON2, PDCD6, MAN1B1, COX7A2L, UBB, SUZ12, TMED5, ATP6V1F, DKK1,
TIMP1, CDH2, TMEM87A, MYOF, DNM3, NDUFA1, FERMT2, RPS9, GMFB, RSPRY1, AP1S2, ARPC1A, TNFRSF12A, GNS, ATOX1, TENT5A, PPP2R1A, SDHB, COX17, RHEB, CDC37, TMEM181, DNAJA1, YBX1, H2BC12,
CTXN1, NBDY, MYL12A, ATP6V1G1, ATP6V1E1, SLC2A3, HCFC1R1, CCN1, CTSL, IL13RA2, MRPL33, YIPF6, UCHL3, NDUFS5, IFNGR2, DCBLD2, EMC7, LAMP2, SPATS2L, MLLT11, SNX3, ARL6IP5, ITM2B, IL18, MARCKS,
CHP1, NDUFS4, PLOD2, YWHAH, NDUFB2, ALCAM, PSMB7, LTA4H, NPTN, SUMO3, MRPL41, SMS, PEBP1, CEBPB, LAIR1, DIO2, EZR, TOMM20, GNB1, ATP6V0B, COX7B, TBCA, MAPK6, FSCN1, CD81,
DUSP3, LAMTOR5, SHISA5, LAPTM4B, BHLHE40, HEXB, TSPAN3, TMBIM6, DPY19L1, MGST3, SFT2D1, PGM2L1, CSTB, GHITM, EPN1, UHMK1, RPL11, CALM2, AKR1B1, B2M, TGFBR2, MAPRE1, TMCO1, BUD23, MT2A,
GALNT11, PRDX6, PKM, KLF6, RNF7, PRSS23, GNAS, STRADB, NDUFA12, EIF4E2, CENPW, MAP2K1, SCARB2, SRSF4, COX6C, ATP6V1B2, BNIP3, TIMP2, RTF2, SLC25A3, ATP6AP2, OCIAD2, SAT1, MKRN1, ATP6AP1,
ADAM19, DNAJB11, NDFIP2, PPP1R14B, YWHAZ, DDA1, HBEGF, ARPC3, HDDC2, EPDR1, ATP6V0E1, SRPX, PGK1, EIF1, SMYD3, GLO1, JUN, FUCA1, COX7C, UQCRFS1, DDOST, ATP1B1, GTF2E2, ATP5PO, BTBD3,
ANXA2P2, BEX3, PPP1R15A, SCG2, DKK3, FSTL3, PPA1, WASL, RAB10, ADM, COA1, LSM14A, TMEM183BP, COPA, RSL24D1, SRP14, EMP3, GLIPR1, MTCH1, LAYN, ATP5F1B, POLR2F, CDK2AP1, NDUFA2, RAB9A,
PFN1, P3H2, SHTN1, EMC3, S100A16, ADIPOR1, SERPINE1, HMGCS1, COX7A2, EFR3A, OAF, PAM, TMA7, PPP1R18, GPNMB, PLS3, MARCKSL1, SERPINE2, COX4I1, LAMC1, FNDC3B, H3-3A, IGF2R, AP2S1, MYDGF,
LAMA5, TUBB3, ESYT2, PSAP, RAB5IF, CDR2L, MRPS6, TMEM59, SORT1, RACK1, SEL1L3

Down-regulated or lower (289):
AARS1, ABCC3, ACTG1, ACTN1, ADSL, AIF1L, AIMP2, AKR1C3, AKR7A2, AMY1C, ANP32B, APEX1, ARHGAP1, ARL2BP, ASF1B, ATP1A1, ATP5PD, ATP6V0E2, AURKAIP1, AURKB, BANF1, BCKDK, BGN, BTBD2, C12orf57,
C1QBP, CARM1, CAV1, CAVIN1, CCDC9B, CCN2, CD151, CDC20, CDC42EP4, CENPB, CEP55, CIB1, CKS1B, CKS2, CLNS1A, CNN3, CNOT11, COL1A2, COL5A1, COPS6, CRYAB, CST3, CYC1, DARS1, DAZAP2,
DBNL, DCXR, DDX39A, DERA, DHCR24, DHRS3, DNAJB1, DNAJC8, DNMT1, DPM3, DPYSL2, DRAP1, EBNA1BP2, ECH1, EDF1, EFEMP1, EFHD2, EIF3K, EIF3L, EIF4A1, EMC4, EMD, ENO1, ESYT1, FADS1,
FAF2, FAM3A, FAM50A, FASN, FBL, FN3KRP, FTL, G6PD, GALK1, GAPDH, GARS1, GAS1, GJB2, GLA, GLIPR2, GLTP, GTF2A2, GUCD1, H1-0, H4C3, HEBP2, HES4, HINT1, HLA-A, HMGN2,
HSP90AA1, HSP90B1, HSPA8, HSPA9, HSPB1, ID3, IFITM2, IFITM3, IMP4, IMPDH2, INAFM1, IRAK1, JTB, JUND, KHDRBS3, KIF20A, KRT81, LAMTOR1, LAMTOR2, LASP1, LDLR, LDOC1, LGALS1, LMCD1, LMNB2,
LPIN1, LSM2, LSM4, LSM5, MACROH2A1, MAGED1, MANF, MCM6, MCUB, MICOS13, MRPL17, MRPL24, MRPL36, MRPL51, MRPS10, MSRB1, MSRB2, MYH9, MYL6, NAXE, NDUFA3, NDUFAF3, NDUFB10, NDUFS8, NFIX,
NHERF1, NHP2, NIP7, NIPSNAP1, NME4, NOP53, NUCB1, NUCKS1, NUDC, NUP62, OAZ1, OST4, P4HB, PAFAH1B3, PAICS, PEA15, PET100, PGD, PHGDH, PIR, PLOD1, PLSCR3, PMP22, PNKP, POLE3,
POLR2G, POM121C, POMGNT1, PPP1R11, PPP2CA, PRC1, PRICKLE4, PRPF8, PRR13, PSMB10, PSMC3, PSMC5, PTPN1, PXDN, RABEPK, RAC1, RAD23A, RAN, RHOC, RNASEH2A, ROMO1, RPA3, RPL13A, RPL13AP20, RPL13AP3,
RPL13AP5, RPL13AP6, RPL18A, RPL21, RPL27, RPL27A, RPL3, RPL31, RPL35A, RPL38, RPL39, RPL4, RPL6, RPL7A, RPP21, RPP40, RPS12, RPS14, RPS20, RPS25, RPS27, RPS27A, RPS28, RPS4X, RPS5,
RPS6, RPS8, RPSAP9, RRAGA, RRAS, RRBP1, RRM1, RTL8C, S100A4, SACK1D, SCD, SERPINA3, SHMT2, SLC25A39, SLC25A5, SLC25A6, SLC7A5, SNHG32, SOX18, SPC24, SPHK2, SRM, SSR4, SSU72, STOML2,
STRA13, SWI5, TAX1BP3, TCEAL3, TEAD2, TFDP1, THBS1, THY1, TK1, TKT, TM4SF1, TMEM256, TNC, TOMM40, TOMM6, TOP2A, TPI1, TRMT5, TRNP1, TSEN34, TSPAN17, TTF2, TTYH3, TUBA1A, TUBA1B,
TUBB4B, TUG1, TYMS, UBA52, UCHL1, UQCRQ, UROD, VAMP3, VIM, WDR13, WDR54, XBP1, YWHAQ, ZNF674

Gene set: PPIB Depletion human GSE50756 sample 818
Study: GSE50756
